Gene set: AP1S1
Species: Homo sapiens
Database: Harmonizome dataset CM4AI KOLF21J CRISPRi Gene Perturbation Atlas
Description: adaptor-related protein complex 1, sigma 1 subunit. The protein encoded by this gene is part of the clathrin coat assembly complex which links clathrin to receptors in coated vesicles. These vesicles are involved in endocytosis and Golgi processing. This protein, as well as beta-prime-adaptin, gamma-adaptin, and the medium (mu) chain AP47, form the AP-1 assembly protein complex located at the Golgi vesicle. [provided by RefSeq, Jul 2008] (NCBI Entrez Gene Database, 1174)
Set type: gene perturbation
Association: gene-gene perturbation associations by differential expression of gene A following perturbation of gene B
Measurement: gene expression by RNA-seq

Increased expression (218):
CLDN9, ZNF208, IGFL4, PLIN1, TMEM176B, TM4SF1, OR2B6, RASA4B, MYBPC1, OR10A2, SH2D7, SCGN, CHRND, LIPF, DNAI1, SLC22A14, GJA4, GPR75, ZNF287, CFAP74, PDE6C, NOTO, SLC6A1, VSTM2A, SKOR2,
OR2AG1, TNS4, GLRA3, UMODL1, CPB2, FABP12, PRSS36, S100A3, OXT, ATOH8, VSX1, HPGD, PCDH8, ASB17, MUSK, TNFSF13, ADAD2, SLC23A3, ARSF, TRIM73, REN, ARHGEF15, ABCG5, TAS2R19, CYP2F1,
CATSPERT, GASK1B, EPOP, STING1, NECTIN4, PHF24, GOLGA6L7, GNGT2, HAO2, OTOA, TNFRSF11B, GK3, CCDC163, SPATA31H1, MDFIC2, RAMACL, SMIM45, SMIM35, CLEC20A, TMEM225B, DNAAF6, ITPRID1, CPLANE2, LTB4R2, MGAM,
HTRA4, PIWIL2, C1QTNF9, PGC, MYH15, MSX1, TMEM236, PTP4A1, CATSPERD, SLC22A25, OR51B5, CCR3, ZAR1L, TBC1D3L, CYLC2, ASB9, DOK2, TSPAN8, SPATA22, TBX10, OSTN, LTF, ASIC4, C3orf80, TTC6,
EPX, KCNK9, PLSCR2, DYDC1, ZNF541, EBLN1, TNN, LCN1, LRRIQ3, KAZALD1, GOLGA6B, EBF2, MBOAT4, TIGIT, POU3F2, PLGLB1, WDFY1, TMIGD3, ECM1, IER5L, ZMYND12, SPRN, SERPIND1, PMP2, PAGE4,
MAB21L1, LGALS14, KRTAP10-2, TSPAN19, RASA4, ADCY4, GBX1, DKK1, CLEC18B, LRRC24, OR52N1, TCAP, CD28, HAND2, ENTPD3, C2CD4A, TRHR, TEKT5, COL17A1, LRRK2, PROK2, PTPN20, ITGB3, HTR1B, UPK1B,
TSHZ1, DHRS2, TPH1, RDH16, DBH, DCST2, KIF12, ZNF396, LANCL3, TMEM215, HOXD13, PCDHGA11, FOLH1, CLCF1, MRC1, CLEC14A, LDHC, RTP1, HIC1, IL18R1, C12orf42, SLC10A6, LOC102724877, PMCH, SLX1B,
ADRA1B, NR2E1, VTCN1, GPBAR1, RERGL, CLCA4, ITPKA, APOL3, LAMP5, A1CF, IFNK, FOXO6, FAM114A2, KCNE5, WTIP, RPS19, DPPA3, ZNF98, PCF11, ANKRD12, PSMG1, MCM8, C5orf63, ANO2, KLC2,
RAB5B, DPH2, TMEM121, INSL6, CD200, BLOC1S3, ARID3A, GTPBP2, GEMIN7, XKRX, ANKRD61, POLD2, TMEM53, ZNF90, CNNM4, EHD3, GKAP1, NDUFS4

Decreased expression (117):
FGF8, TSSK3, ABCG2, DDTL, ZBTB12, ACMSD, AMBP, CALCA, C2CD4D, IDO2, STAB2, HEXIM2, CHP2, METTL24, ZNF829, WHAMM, PDGFB, H2BC10, NPTX2, NTSR1, RUFY4, TEKT3, PCDHA13, MTARC2, NBPF14,
CSGALNACT1, SBSPON, SDR42E1, C10orf105, TM4SF19, PCDH20, KASH5, ADGRD2, DRC3, KIF1C-AS1, ZNF570, UNC80, NBPF15, COL9A2, LRRC3, GDPD5, GSTT2, LDLRAD4, MRM1, ZNF550, AP1S1, WDR31, RACK1, DPH6, CTC1,
DYNC1LI2, UAP1, MANEAL, MAP2K5-DT, AAR2, MYCBPAP, DDIT3, HEYL, CUL2, SLC16A3, CRIM1, ANKRD26, PEX16, NMNAT1, SCAF11, MAP7D2, PES1, ZC3HAV1L, ERP44, LRATD1, C17orf100, SCPEP1, NCOA1, SLC44A1, LARP6,
BRCA1, KAT7, ACRV1, MBD6, POLR2J, B3GAT2, RPL8, COL16A1, ZYG11B, PRR7, PALLD, LAMC3, GDI2, SPAG7, PSMB4, SART3, PSMD12, SMYD3, DSCC1, WNT9A, TOMM34, PHACTR1, GLRA2, C1D, PLEKHA5,
SNRPB, AKR1A1, GRINA, CMTM6, FAHD1, MRPS28, IST1, ETV4, UBA3, TMSB15B, CYP46A1, NSMCE2, FBXO6, CCT7, RFTN1, SLC29A4, LIMCH1
